Gene list: Rare Variability Drug-Induced Mode GSE97679 4
Species: Homo sapiens
Database: Enrichr library RNAseq Automatic GEO Signatures Human
Study: GSE97679
Set type: genes differentially expressed between conditions of a GEO RNA-seq study

Up-regulated or higher (250):
IER3, ZCCHC24, KIF11, TYMS, SLC39A14, MYBL2, LONRF3, ST8SIA1, MKI67, TMEM163, KIF4A, BOP1, ANKRD33B, MELTF, MCM4, STK32B, CHSY1, USP53, NOLC1, CHAF1A, AK4, MMP16, TRPV2, ENPP1, PKMYT1,
TPX2, CACNA1H, CTPS1, APOBEC3B, LYAR, CIT, NR4A1, TOP2A, ABTB2, PAICS, PLK1, TBC1D4, WDR62, TONSL, RCC1, BIRC5, SLC25A10, LEF1, GPATCH4, TICRR, RRP1B, INPP5F, HJURP, E2F1, ATP6V0D2,
IPO4, HEY1, SPRY2, CDC25A, LRP8, FANCA, ACTN1, TRIB1, RRM2, ARHGAP11A, ETV1, KPNA2, MCM6, HSPD1, POU3F2, CDCA5, KNL1, GINS1, NCAPG, SH3TC2, ITGA6, FOSL1, SHCBP1, BCAS3, TK1,
TROAP, WDR4, LRP5, NCAPH, BMP8B, TMC6, NPAS1, PRAG1, MYC, FABP5, PBK, DBNDD1, LAMA1, TNFRSF19, CENPM, RP11-566K11.2, GTSE1, TIMP3, HTR7, CDCA8, THOP1, DNMT1, INCENP, PIF1, UHRF1,
KRT18, SLC20A1, EEF1A2, POLE, SPRY4, SKA3, RELT, FOXM1, RNF125, FGFR4, FANCI, DUSP6, AKR1A1, CDC45, NRROS, LPXN, SPAG5, PRMT2IP, HK2, TNFRSF10B, SPC24, ST6GAL1, NME1, IL27RA, CDC6,
ADCY3, HES1, ETV5, PKM, PRR11, MCM5, MCM2, CEP55, IQGAP3, PRKAR1B, HK1, TRIM47, SLC25A5, CHST2, PLP2, CDK1, SLC43A3, TOMM40, ORC1, TMX4, SLCO4A1, HMGA1, KIF2C, CDCA3, AC010970.2,
TUBG1, EGR3, BUB1B, ITGA4, RECQL4, ASF1B, NUSAP1, MCM7, DHX33, ZNF689, LMNB1, UBE2C, TRAF3IP2, LMNB2, PHLDA2, SLC35F2, TACC3, SNAI1, ETV4, MC1R, ESPL1, ZWINT, CENPF, ATAD3A, MELK,
TRIP13, FEN1, MTHFD2, PLCB4, LDLR, AURKB, ALDH1B1, SDC3, SSRP1, KIFC3, PAQR4, SAPCD2, PMAIP1, GDF15, ANLN, TSR1, UCK2, MIA, DUSP4, RIPK4, FASN, CDCA7, CDT1, ARHGAP29, EXO1,
PEG10, NACC1, POLR1B, CENPN, BID, ASPM, MARCKSL1, SNX10, HELLS, EEF2K, H2AX, CDCA2, CDC20, ADGRE5, GATA4, PPIF, SMS, AC127070.1, DTL, DEPDC1, MCM3, HMGA2, SMC4, DHCR24, PHKA1,
CD55, SLC16A3, KLF16, CLSPN, PVR, KIF23, ACOT7, MAD2L1, AURKA, CCND1, SLC27A3, C2CD2, HMGB3, TPD52, KIFC1, BUB1, GAPDH, SH2B3, PCLAF, KIF18B, PRC1, BRI3BP, KIF14, BIN3, TAFA5

Down-regulated or lower (250):
PHACTR1, NREP, CPT1A, PTEN, C1orf198, KANK2, SOCS3, GLUL, C1RL, SMIM14, H4C15, GTF2IRD2B, WSB1, PDZD2, PLSCR4, STAT3, UNC5C, TAGLN, DNAH1, CCDC146, RNASEL, SSPN, MNMIP1, KIAA0408, YPEL5,
ACTA2, COMMD3, BHLHE41, MMP2, PDE5A, SOX4, DPPA4, STARD5, LRIG3, GPNMB, CERS4, CDKN1B, PLA2G6, ABLIM3, PLAG1, LHFPL3, MXD4, EDNRB, GULP1, HNMT, NR5A2, TFEB, CITED1, PRRT2, EGLN3,
SLC5A10, CCDC191, APPL2, SNAI2, OAS2, BCL6, CYBRD1, PRICKLE2, SENP7, ARID5B, KLF7, HAPLN3, DUSP22, PRSS27, FSTL1, SLC2A13, PAX3, NAV3, NDRG1, SEMA6D, PRELP, PDGFRA, TGFBR2, CFAP44, BCAN,
FAS, SGCD, LNP1, CSF1, CCDC126, LPAR2, TTC14, TRIB2, PTK2B, HBP1, RASA4B, YPEL1, ZEB2, HTR7P1, LRRTM4, RNF122, LIMA1, TRIM63, PPP2R2B, VAMP4, RAB3C, WBP1, N4BP2L1, ZFP90, ASPA,
SLC6A6, BBS1, RPL32P3, EFNA1, CBX7, GREM2, FSTL3, DNAJB2, SIDT2, NR3C1, RFTN2, RASA4, CPA4, GSTA4, PTPRM, CLK1, MYO15B, GAB1, RP11-466H18.1, PNRC1, MTSS2, ADHFE1, ARHGEF10L, IRF9, MEX3B,
C1S, MBP, MCF2L, ATOH8, GPR158, LBH, EFHC1, C1R, CELF6, H2BC21, EPOR, STARD13, ZFYVE1, AFF3, OTUD1, FAXDC2, PCMTD1, CDC42EP4, PIK3IP1, H4C16, PSD3, CREBRF, ADAMTSL4, CLTCL1, MINDY1,
NATD1, ABL1, EPS8L2, SPOCK1, IGFBP3, SEMA4B, KCNJ13, CCN2, IL17D, MAST4, ZNF333, SATB1, ZNF608, SMAD6, NANOS1, TTLL3, KLHL24, TOX, GSTM2, CRYL1, ATG14, MLPH, ABCB5, STAT5A, SEMA7A,
RBM43, STON1, UNC13D, STAT2, CCDC159, VAMP2, DMD, CITED2, MAPT, SYT7, ST8SIA6, FOXN3, PLP1, CALCOCO1, MFGE8, TMEM198B, IRF7, GOLGA8N, SORBS2, ARHGAP31, YPEL3, KSR1, APBA1, KNDC1, ATP2B4,
TMEM140, ATG2A, MCC, GTF2IRD2, MEGF9, HEBP1, PBXIP1, PRAME, RP11-106M3.2, CEBPD, AIF1L, GMIP, PPP2R5B, EPAS1, IFI6, SIPA1L2, IFIT1, FOXD3, TCP11L2, ING4, BTG1, IQCN, NHLRC3, CEMIP, CAV2,
AVIL, LMBR1L, LAMB2, BMF, CCDC180, MR1, TMOD1, VASN, STK32A, SAMD11, CNPPD1, SLC25A27, ARHGAP24, TYRP1, TMEM86A, HSPA12A, MTURN, TFAP2A, EMP1, PLXNB1, EFCAB7, ZER1, COL24A1, RSRP1, APBB3
